EMILIN1
Homo sapiens, CM4AI KOLF21J CRISPRi Gene Perturbation Atlas, Harmonizome

Up-regulated genes (239):
RETSAT, FXYD7, CPA2, ANKRD31, LRTM3, AJM1, WNK1, ZBED6, TRAPPC6B, SIX2, DEFB131A, RREB1, HMGA2, AVPR1A, CNTFR, TUBA3D, GNG13, RGCC, GATA3, NXNL1, IFNGR2, WFDC11, PPBP, NOTCH2NLR, SMCO2,
TPSB2, TRIM17, MTOR, PCDHB1, UNC45A, SLC6A1, OIT3, C2CD4B, TFPI, PTPN7, TLX3, TRIM61, RAB11FIP5, SLC38A10, GDPD2, SMIM47, CHRDL2, CD8A, DERPC, HK3, POPDC2, WNT3A, ASCL5, DAPL1, REPS2,
TRIM77, UBE2NL, UBE3B, ZSCAN18, ITGAV, SP6, FAM76A, SCEL, GARIN1A, CLPSL1, UTS2R, PDGFD, TMPRSS11E, POF1B, TFAP2D, PGR, TPRX1, WDR93, IFITM10, PCDH20, LY6G6C, TMEM100, SLFN14, DNAJC22, SLC3A1,
NCR3LG1, TXNDC8, DMRTC1B, DBH, ADAM29, HIP1R, MTTP, HSD17B13, TNR, MAGEA11, NSG1, H2BW2, CATSPER1, CIMIP3, OPALIN, VSX1, HAMP, RNF17, KCNV1, USP26, RSAD1, CFAP141, FAM237A, GALC, TBXA2R,
ARHGDIB, ABCA4, TMEM255A, CFAP100, KCNK9, TNFRSF19, VSIR, TMEM119, TTC13, N4BP1, INHBC, SMR3B, PLEKHD1, FAM13C, KCNU1, NFAM1, BHLHA15, ARSH, SPEM2, TMCO1, EDDM3A, TCP11, SLX1A, DDX53, LINGO3,
SS18, VKORC1L1, FHL3, NXPE1, PLAAT2, EGFR, KL, TSNAXIP1, SLC39A12, CARS1, ZFP64, SLC35G6, LRRC31, DIO1, PXMP2, PEBP4, TEFM, NR1H4, LARGE2, C16orf78, KCNA3, OR5V1, TNRC6A, MYO1G, HACL2,
CDX1, STEAP4, TLR7, SREK1IP1, XPNPEP2, ZPLD1, GLRA3, UGT1A1, CHI3L1, TMEM40, TRIM33, LRRC75B, COXFA4L2, THBD, SLC26A9, TNFSF4, ANXA2, JADE1, DIP2B, C2orf66, IZUMO3, ADGRF5, KLK15, GPRC6A, ITGAD,
RELB, LRRC56, CATSPERZ, KASH5, LANCL3, NAGLU, IKZF4, OOSP3, CD80, F7, DNASE1L2, GRAPL, TNFSF13, PNMA5, ADAM18, METTL21C, DOK7, PCDHGA9, LRCH3, MAEL, CLEC5A, HHATL, NPPA, OXER1, NECAP1,
SMCP, COA5, DMRT1, ELANE, C1QTNF8, TRIM50, ZNF324B, PLPP4, FASTKD3, LRRC45, THRA, SPG11, KRT17, RFXANK, CBY2, CRYBB3, MLF1, TPPP, TNFSF15, LRRC59, ABCC3, PCDHGA11, C7orf57, SIX3, MUC5B,
ERVFRD-1, HES4, ADAM2, AREG, DENND2A, GK3, ACOT12, OR14A2, ADAM7, ZGLP1, FPR2, NPHS2, PRR15L, OR2D3
